# CRCGN014_HEPG2_24H:H09

Organism: Homo sapiens
Source: Harmonizome dataset Carcinogenome Chemical Perturbation Carcinogenicity Signatures
Set type: small molecule perturbation
Association: gene-small molecule perturbation associations by differential expression of gene following small molecule perturbation
Measurement: gene expression by L1000 assay

withaferin-a 20.0 um perturbation at 24 h in HEPG2 (Carcinogenome)

Increased expression (1000):
CCNA1 NOTCH1 NFKBIE HERC6 RELB FOS MAMLD1 LCN2 UBQLN2 EDN1 DFFA PSMB10 FUT1 GHR MMP2 LOXL1 PTGS2 SHB CPSF4 BUB1B IFNAR1 BACE2 TRIM13 PTPRK RPL39L
BPHL CAPN1 CIAO3 TENT4A H2BC21 FBXL12 DNM1 PPP1R13B PLP2 RAB21 CDK6 TCEA2 MLLT11 GFOD1 CAB39 P4HTM DYRK3 TRAPPC6A H2BC12 SOCS2 EML3 ARID5B PTK2B DPH2 NIT1
ARHGEF9 INPP4B PRKCQ FCHO1 NANOS3 MAP7 ITFG1 CEBPD IL1B BTK GPC1 EPN2 SH3BP5 IGFBP3 RTL8A DENND2D FAIM GJB5 KIF26B PEX11A PTMS ELMO3 RTN2 TSC22D3 NVL
NPDC1 AOC1 MSRA NOL3 SLC27A3 RAC2 STX4 NEUROG3 BAD SORBS3 DUSP11 TCFL5 AJAP1 CXCR4 PIK3CA SOX2 ARL4C GAS6 H1-2 TMEM158 CPLX3 LRRK1 CYB561 PGAP4 DENND1B
PRR15L BZW2 GABRA4 STK10 EMC10 APOBR CHST4 CORO1A TERT CAPN9 RARG COG2 CNOT3 GALP CHAC1 COL4A1 HROB SPON1 CD9 HOXB1 CAMK1D BEST2 DUSP4 TNFRSF25 IKBKE
MOB3B FAM246A ARMCX5-GPRASP2 ANGPTL3 ZBTB3 BNC1 RFNG DOC2A NXF3 GHRH SBDS GNA15 CDHR5 HTR3B CBR1 TRHR RFTN1 PMAIP1 ARHGEF4 ZNF500 SOX18 SYP IL36R ATOH1 CDK3
TBC1D17 UGT1A8 ADGRG1 MEF2C ST3GAL5 PLEKHF1 PLA2G4A TEF WASHC5 ADIRF RAB43 PRKCI ZNF589 PPP2R5E NXPH4 ACVRL1 NCS1 SYNDIG1 ARHGAP22 HSFX2 MMP13 NDST3 P2RY4 CACNA1F MCHR1
ARHGAP28 RPUSD2 ARMCX4 KLK15 PSME3IP1 CCL2 DNAJC17 ZFP36 CDHR1 STARD5 RAI14 CPTP PLAU KCNIP2 DKK3 BCL11A SLC17A4 NUP62 TMEM259 CACNB3 SYN1 PRKAG2 CAB39L CA7 ATP6V1B1
FEZF2 MOK SLC9A2 CRMP1 FOXH1 BRSK2 ZBED2 SLC25A28 CALM3 CACNG3 ADAM11 CDC45 EPN3 PRKX GPR27 CRYBA2 POU6F2 NR1H2 KCNA1 GABRR1 LPAR3 GJA3 CEBPZ CYCS PDE9A
LYN H1-5 AMELY MTFR1 PDE1B GLT8D2 NXPH3 GPATCH2L GPR68 SHISAL1 HSF1 CSDC2 C2CD2 GPRC5D EFCAB14 RHBDL1 VIPR1 GUCA2B CTNND1 GNG13 LMAN1L LDOC1 VAC14 ACTN3 DNAH2
KCNC4 MYCL PPP1R14D RTL10 H2AC6 TOM1L2 SARM1 OMP CACNA1C IQSEC2 ETS1 WFDC1 RPS6KA6 TRHDE ALAS1 THSD4 GBA3 DTX2 TAF5L PNMA3 RCBTB2 PPIL6 BARX1 ZNF74 FGF18
PTPRU KIFBP RAB40C UNC5B PTCD2 HSPB3 PLCH2 MTERF3 SLC22A2 TP73 ZBTB44 IKBKB SUPV3L1 DGKA TULP2 H2BC14 PDPN GRPR EPS8L1 ZIC3 FGF16 GNAT2 KCND1 SPATA7 NEUROG2
ZG16 IGF1R INSRR H2BC4 TRMT2A PRDM14 DPYS RTP4 TJP3 TBXA2R LOC124900193 LTBP4 OR2H1 PCK1 RMDN3 NTN1 SEMA7A HOXB8 DRP2 TAS2R4 ZNF623 SLC1A7 KDM5C GBX2 CACNA1E
FKBP8 MMACHC PRMT8 NNAT TNNT1 WNT7A GRIN2A FST CYSLTR1 H2BC6 PGM5 AGAP2 SIPA1L3 MMAB EFNA2 CRELD2 CES2 NGRN ACTL6B PTGIR ICAM5 H2BC5 INSIG1 B3GALT4 SLC5A2
COLEC10 KRT3 RIN1 MAPKAPK5 MARK2 ADCYAP1 SLC16A2 LPCAT4 TMEM176A CLIC5 POM121L2 SEMA3F CREB3L1 IL10RB SLCO3A1 LEFTY1 HES2 LRRC19 APEX2 SPINT1 TRIM46 RALA MYBPH DMPK NPBWR2
C5AR2 OCM2 HSD17B6 RIPK1 PLA2G2F IPO13 GRIK4 TEC GALNT8 PHKA1 SRI DTX3 ZBTB48 SPSB1 MYBPC3 HSF4 PCDHGA11 ZBTB7C CAPN5 MYL5 EHD2 ARHGEF16 CHRND HPSE MSI1
S100A4 MOCS1 PRDM12 PCLO PDE5A CKMT1A DLK2 SSTR4 FGFBP1 LPAR2 CSF1 CRLF2 GJA5 CFAP46 PTGS1 TIAM1 CABP2 CHRM2 FOXJ2 ITGA8 HUNK AQP8 TP53BP1 POLR1B SLC6A9
DGKB GJD3 KIAA0513 AP3B2 GPR162 COL4A6 ITIH1 NR5A1 NDOR1 PID1 ELF4 KMT2D GPR37L1 BEGAIN MS4A12 H2BC9 TESK1 FAABTP PCDHA2 IER5 MN1 BIK HTR6 MOGAT3 NACAD
KLK5 WNT1 CCR9 TRIM3 PRSS16 SLC7A4 RASL11B ZC3H12A SCNN1D MMP9 PRKCE COQ8B BCAM FABP6 WNT3 PLSCR3 DMTF1 TFAP4 RFX1 KCNB2 TLR3 ENTREP2 CTBP2 FSCN2 SCN8A
CDKL5 ENTPD5 NMUR1 FAN1 TREH CD180 PDE6B TBX1 NOVA2 TBX5 SBNO2 SSTR3 BHMT PPDPF DNAJB5 LRRC3 PCDHGC3 TOR3A FSHR COL7A1 TFAP2A PRR14L ACOT13 CASP10 RYR2
SCN4A P3H2 VAV3 TSKS OPRD1 STEEP1 NIPAL2 SNAI1 GDI1 HTR1E SLC8B1 PRICKLE3 NEUROD1 MAPK11 OR10H3 JPH3 TAS2R3 MOSPD3 SLC9A3 ANKH SLC35A1 FRMPD4 ADCY9 DOT1L SLC1A3
KLK1 CRYBA4 PLAAT2 RAB33A ELL3 PHKG1 MSLN EDC3 BTBD2 CYP2A6 MC5R SNX7 SPEG CCNK RPGRIP1 GJB4 ATN1 HLX SIGLEC6 MINK1 SOX21 RIDA RGS2 MRC2 P2RX6
ST6GALNAC5 PITPNM3 NHERF4 SYNPO MUC3B SUSD4 ACVR2B LIMD2 CLTCL1 AMH TAB1 HOXB13 RASA3 GABRG3 ARHGAP8 SPRED2 MAG ZNF440 AIPL1 SLC6A12 CA4 IFT27 B3GALT5 PTPRC KCNMA1
ABCF1 KLK8 MED9 H2AP ABCD1 CEMP1 PTPN1 OLFML2A PAX4 PPIE TSSK2 PRAMEF13 CORT TCF21 RBPJL KCNK5 ANKRD40CL SCN3B ADRA2B MICAL3 H2BC17 PRUNE2 INSL5 CTSD HELLS
SMYD3 BMP2 RUSF1 ANO2 NT5E PMCH FCRLB TBKBP1 SSTR2 NOPCHAP1 BAMBI RIMBP2 TMEM120B TEX13A PAX1 FOXF2 GUCY2F TUBAL3 GIPR CAMKV PLA2G6 TULP1 CDC42EP3 ZNF573 MC3R
RGS19 GPRIN1 CHST1 B3GALT2 FGFR2 TNFRSF11A H2BC3 RNF115 CBX7 VENTX PITX3 MUC16 OSBPL3 RASAL1 HPGDS CRIPTO3 FBXL18 PACC1 CRYGA MICAL2 MUS81 TMEM35A SNAPC4 KL HAO2
ZNF132 DYRK1B DNAH17 SEC14L4 CNMD TRPM6 OTUD7B ARPIN-AP3S2 IL7R EXD3 ZNF557 VCL SLC24A4 CLDN14 GPR176 HCFC1R1 DCAF4 ZKSCAN3 PTPN4 ROBO3 SRD5A1 PGBD5 FGD1 GNAT1 POU3F3
TAS2R10 SLC27A6 SNAI2 CCDC33 ZNF257 GSDMB HCRTR1 MIER2 PPP1R10 KLF8 PPP1R16B LTB SLC8A2 ST8SIA2 NIPAL3 WNT6 NXPE4 OR5I1 SEPTIN5 SH2D3C XRCC3 OR3A3 ZNF235 FAAP20 KATNBL1
SQOR GJB3 NMRK1 PTPRR MAP3K13 PPP1R37 TREX2 PIK3C2B LINC02210-CRHR1 IL20RA MYH4 ADAMDEC1 RORC WDR62 KCNH6 HHLA2 BDKRB1 KCNN1 MYBL1 COL6A1 MAGEC3 ATXN10 STAP2 PYHIN1 PSORS1C1
VGLL1 VWA5A PLD2 VSX1 MRPL37 USH1C DUSP21 S1PR5 FBXO28 WNT4 TSPAN12 KCNK1 GRIN2B TRPM4 H1-3 ELAC1 INO80B ZDHHC11B RALYL HEMK2 ZNF154 GUCA2A KIAA0408 H3C7 RNF186
WNT7B POU4F3 ANXA1 TRIM66 ADH1A MEP1B SSBP3 LGI2 NECAB2 CYTH2 INTS5 SMTN TAGLN3 IGFBP5 LOC102725023 MEF2D TYW2 NPR1 SNAP29 CBFA2T3 H2AC11 AVEN GABRQ SH2D3A FOXN1
MAPK7 GPR21 SNCB SCRT1 WRNIP1 ZNF362 BCL3 E2F2 ANKRD2 TNFAIP8L2-SCNM1 TRPC7 CWH43 SPATA31A3 KRTAP2-3 VAMP1 TPSG1 SWAP70 NTRK1 EYA3 MTNR1A LY6G6C LGALS9C ADAP2 FGF3 DSE
CCRL2 MDFI GK2 PDZD7 SAMD4B SLC19A3 GCG HTATSF1 PCDHA6 TCIRG1 DOHH OR2B6 MMP1 ARHGAP25 EGR4 APOL5 TIMP2 SLC25A12 ZNF549 TIMM50 EPHA3 DCAF13 PDE11A BET1L FKBPL
NHERF2 SIRT6 CDK10 IRF2BP1 SLC4A3 MLLT1 CIITA NPHS1 KLHDC3 CDKL1 PACS1 SEMG1 INSM1 FOXB1 AVPR2 AMHR2 DNAJA3 POU5F1 TDRD12 ULK1 INTS1 CRYBB1 PRAMEF10 G6PC2 CYP17A1
SLC34A1 SLC22A13 DDX42 FZD8 EFNB3 CD83 ITFG2 GRINA DPYSL3 PRDM1 SST PCDH12 ADAMTSL2 NTNG2 CA3 GABRB3 WNT5B ADRB1 FLT1 CLXN ASPHD1 NEU3 KCNN3 PPP6R2 SNPH
EMX1 SLC28A2 INSL6 KCNJ4 CHRM5 HSPA1B CYP2J2 CAMK4 FETUB PSPN KCNB1 AANAT OR12D3 H1-4 KLHL1 U2AF2 ARHGAP35 APBA2 NPY4R2 PARP6 SLC6A3 PIK3IP1 EXO5 RNPEPL1 PLEC
DOC2B CETN1 GUCA1ANB-GUCA1A LTC4S STIMATE MMP24 B3GALT1 STYK1 CEP72 GREM1 NOL6 FN3K GPR50 XAB2 MYO16 HPCA MUC2 EHBP1L1 ATP8B3 GPLD1 RND3 SLC30A4 IL25 SLC52A1 OPLAH
PAIP2B FNDC11 FRS3 PODNL1 TNFRSF11B TGM5 ZFR2 DRD1 NEU2 GRM4 DNASE1L2 BTBD7 RASA2 HERC2 WT1 SERPINB7 KRT83 UBE2L6 MYLK3 KIR3DL1 DNAI4 OPN1MW3 TBC1D8B GDPD2 DAPP1
BCL2L13 CEP41 NR2E3 PRODH RAB31 SEMA6B TAPBP RNF25 BICD1 ZNF221 AKR7A3 SLC30A1 RCVRN ITM2C CAMTA2 PHF13 AMMECR1 ZNF175 NPTX2 H2BC15 ZNF749 GDF3 THAP7 PDE12 GPR4
LRIT1 OR2C1 REM1 GRB7 POF1B CUBN CBFA2T2 CYP2A7 HHLA1 ZDHHC13 SPOCK3 SLC16A8 GPR173 ETV3 TOPBP1 IRAK4 ADH1C CHRNA4 TSNAXIP1 TACR2 HTR1B GRM7 RGS9BP DGKI XYLT1

Decreased expression (1000):
MRPS2, RPS4Y1, PSMG1, STAMBP, TCTN1, HSD17B11, LRPAP1, B4GAT1, CDC25B, GALE, TRIB3, PPP2R3C, SNX6, ENOPH1, SLC5A6, PUF60, CRYZ, VAT1, GDF15, DERA, SPAG4, FASTKD5, CDK4, FBXO7, LBR,
ETFB, PIK3R4, LDHD, STK25, ASCC3, TXLNA, EAPP, TM9SF2, PRCP, SLC35F2, CLTC, SLC7A5, C5, PCCB, ST6GALNAC2, CARMIL1, CASC3, NNT, KDM3A, GAA, PLOD3, RNASE7, FPGS, ACAA1, SEC61A1,
TXNL4B, TCERG1, HMGA2, TGFBR2, YME1L1, SCAND1, RFC2, AFG3L2, RNMT, IBTK, ADI1, CD320, CHPT1, LYPLA1, CCT7, ZDHHC6, CHMP4B, ANXA5, BUD23, TSPAN4, HDAC2, CLPX, PSME1, IGFBP1, EZH2,
RRAGA, APOH, SERPINE1, LYRM1, MBIP, PCBD1, SNX17, SLC6A14, TIMM9, CHEK1, DDX3Y, BLVRA, CAPN7, CDC123, SEC23A, BLMH, BCL7B, PROSER1, TRAPPC3, GABPB1, NRIP1, SRP54, PGM1, UBB, SEC16A,
REV3L, PEBP1, CCNA2, GTF2E2, KDM1A, ATP6V0B, MYC, AHSG, RPS6, PAFAH1B3, PTPN12, NCK2, CST3, ASPSCR1, MTPAP, POLR1A, RPS12, APOA2, IDE, ARHGAP12, AKR7A2, ATP1A4, MRPS16, SKIC2, TLR4,
MRPL12, CNDP2, YRDC, CMC2, CEBPA, SELENOF, BST2, DKK1, SLC35B1, ITIH2, IGF2R, GNPDA1, ABCB6, HSPD1, ATP6V0E2, ANKRD17, TMEM50A, LGMN, GGNBP2, RPS29, MGST2, PPP1CA, PUM2, NUBP2, CDK7,
EDF1, RPP38, APOE, FGG, UGDH, DDB2, RPS15, COMMD1, CTNNAL1, MSX1, RCBTB1, GTF2A2, ATP1B1, RPS19, RPIA, KLHL21, GCFC2, GLRX, GCA, PTER, BLTP3B, SMCHD1, ATMIN, TMEM147, RPL39,
TATDN2, PMPCA, APOA1, PRPF18, LASP1, GFPT1, COASY, PCM1, SUZ12, ZW10, TSPAN3, PCMT1, PLIN3, IQGAP2, STUB1, AAR2, NPC1, HEATR3, PLOD1, ARCN1, SEH1L, SPHK1, PMM2, ARFIP2, PTCD3,
ODAM, SCARB1, EHBP1, P4HA2, KRT10, S100A9, HKDC1, XPNPEP1, ELAVL1, TSPAN14, YTHDF2, RPL32, AKAP8, ASAH1, RBBP4, PROS1, RPS23, NEDD8, DAG1, SLC37A4, DDX1, MRPL23, VDAC1, TIMM13, MAGED1,
SLC19A2, RETREG3, DCPS, CD58, SNX5, RAB7A, TOP2A, RPL23A, POLR2I, HNRNPR, ABCE1, JMJD6, TCEAL4, PARP2, SBNO1, SERBP1, PHGDH, RPLP0, PIP4K2B, MAP3K4, WDR43, IST1, ZBTB11, RPS18, RPL7A,
DCTD, EIF4E, ZMYND11, RPL18, EMC8, DSG2, MRPS7, EIF3I, GDI2, RXYLT1, TRPC4AP, RPS17, TXNRD1, APOB, RPS15A, ID2, EML4, TOM1, EIF3B, CEP76, RPL41, PPA2, CPVL, AMDHD2, TLE1,
GPC3, VAPA, TBC1D3G, ADAM10, ASAP1, CHUK, TMCO1, MYL12B, BZW1, CSTF3, LOC112694756, RNPS1, ENDOG, SF3B5, PPP4R1, ODF2, ZNF274, SHOC2, EPB41L2, HYOU1, NUDC, HSF2, SCAF8, HP1BP3, RPS13,
ANP32E, SLC39A4, FTL, CEMIP2, TMED1, RBP4, CRY1, USP8, COPB1, ROPN1B, RPS3A, COPS4, MPPE1, ACOT9, ABCC2, KDELR2, WDR1, CYTH1, SDHB, EEF1A1, MBNL3, IPO5, IER3, PRPF39, DCXR,
MTHFD2, PLA2G15, SNRPC, LPGAT1, G3BP2, BCLAF1, EIF4H, SELL, RPL7, MEX3C, CHEK2, TAF11, MAPK1IP1L, GTPBP4, MARCKSL1, TFPI, UQCR10, RPS4X, KIN, RPL21, AASDHPPT, PPID, SERPIND1, NR1D2, STAM,
USP7, SRSF9, DNAJC10, SAA4, PLK1, MRPL19, YTHDF3, GMPPA, EIPR1, SLC2A8, GAS2, JADE1, RPS27, UBE2C, CDKN2A, CTTN, ARID4A, ASXL1, ZNF518A, DLAT, FGL1, AATF, SOAT1, WSB2, UBE2D1,
PLIN2, MEMO1, PSMB3, INTS3, MACIR, TYR, NPLOC4, RPN1, OTUD3, RPS2, ERH, ASF1B, ALDH18A1, MED4, ENTPD6, ZNF672, CFI, MICU2, NIPSNAP1, RBM14-RBM4, CCT4, HLF, PICALM, EIF4EBP1, DCPH1,
LRBA, GRWD1, AZIN2, MOGAT1, RNF4, ZNF226, ARHGAP19, RHOT1, EXOSC8, SPDEF, SREK1, TMED5, MGP, SUPT16H, APLP2, ERP29, KIF2C, MARCHF7, VKORC1, TGFBR3, RPS16, FAM50A, PPM1H, ALDH1A1, TNFRSF10B,
RPS8, KAT8, TUFM, MAP3K1, PCNA, CTSL, COX6B1, HSD17B12, OLA1, HMOX1, ZNF593, ENO2, FRG1, CLTA, CDK1, TIMM17B, ATP6V1D, SLC3A2, AGTPBP1, TOP2B, NOLC1, RETSAT, ORM2, ELOVL2, STAT1,
FAM169A, FIS1, DDB1, TTC1, MNAT1, ANP32B, PDIA5, HCFC2, SERPINA3, ZNF207, COMMD3-BMI1, STC2, CDC20, PRDX1, MYO6, MYDGF, FGB, CPPED1, CRYL1, SMG5, MTG1, PCGF2, RSU1, APOC3, PRNP,
PGAM4, NME1, CKAP5, TESC, ACSS3, ANXA3, IKZF5, MTMR12, CAAP1, ARGLU1, ATP5MJ, ECHS1, RPS10, AKIRIN1, REEP5, E2F6, NCBP3, CHCHD3, PPIC, C1GALT1, PJA2, ATP5IF1, UBA2, TACC3, RPS26,
RALB, ACKR1, SSR1, R3HCC1, HSD17B10, CD59, SNRPG, MACF1, MPZL1, HADHA, ICAM3, CENPN, CD164, COA3, HMGN3, GSTA4, RPS25, RBBP8, AP1S2, ABCD3, WAPL, SENP6, AMBP, MUL1, AKAP12,
RPL37, SLC25A40, SACS, YARS1, CTSH, UBP1, CARS2, GCSH, NEDD9, RPS27A, SPG21, NUDT19, TCN1, CDKN1B, RPL35, SEC31A, PTGES3, FKBP3, ACTG1, NCOA4, DHX38, MAPK13, EED, SEC24C, MZT2B,
STX18, SRSF3, ITGB1BP1, USP1, RPL30, JPT1, SPTLC1, RHOB, ATP13A2, PEPD, LGR5, BECN1, RPL17-C18orf32, CAPRIN1, PTPRM, CHD1, HNRNPD, FGA, LAGE3, EVL, TMEM135, UIMC1, SERPINC1, TIMM23, PRPSAP1,
ACTR10, RPLP1, PSMB7, AGMAT, PLEKHB1, SELENOP, PPIA, GRPEL1, TTC31, AGA, ATP5MF, ACTA2, SF3A1, STAT5B, ARPC1A, MARCHF5, SEC22B, NAP1L4, DHRS2, GTF2H5, CTR9, GMDS, MCUR1, CNIH1, P4HB,
SNX4, DNAJB2, PSAT1, RFK, FZD7, USP39, ITGB5, ASDURF, FLNB, BCAS3, NRBF2, TUBG1, SMAD2, TERF2IP, RPL9, CTNNBL1, CADPS2, MKRN2, NIP7, YWHAQ, RPL36, NHP2, SIRAL2, KDSR, CASP3,
COPZ1, HPD, ACP6, TMEM33, MATN3, ATP5F1A, MAPK6, RCHY1, SLC30A9, CDR2, RDX, TPT1, DYNLRB1, ZEB2, POLA1, CBLL1, PHYH, SEC23B, PPM1G, RCOR1, MTTP, AP3B1, MERTK, C2CD5, USP6NL,
DCK, IARS2, PSMB1, SCFD1, TCIM, POLR2B, NDUFC1, WDR12, NACC2, NPR2, RELN, SLC25A6, KLC1, ZFR, RPL27, PTS, SDR39U1, LRRC20, SLC35D2, PXMP2, IFT81, KDM5D, THAP12, PLCG1, COX17,
SNRPB, NPEPPS, GLDC, B2M, NPC2, RPL13A, FCGRT, ZFYVE16, ATP6V1H, RNFT2, DIABLO, NBAS, THADA, CCL18, GUF1, EIF6, SEC13, ABCF3, KIAA0232, FOXO4, PLEKHJ1, CCDC90B, EPS8, NFKBIA, HDAC1,
RPL4, CHSY1, RPL6, JMJD1C, MIA, NAPG, TENT5A, MTO1, BHLHE40, UBA6, TFDP1, B3GAT3, CNPY3, COL9A3, MED28, GATB, SLC1A4, EIF1B, DEK, COCH, RPP30, SEC61G, ARMCX6, RFX7, RPL11,
EIF1, RASSF1, TFB1M, POLR3D, RPH3AL, TRAPPC4, HAS2, ABL1, ZNF443, PIP5K1B, PSMG2, POMP, SRPRB, GPX7, U2SURP, UPF3A, XPO6, ZFX, PAICS, CCT3, MAPRE1, GLT8D1, TECR, RPS6KA3, FXN,
SLC9B2, TRIM26, GAS7, SNX24, S100B, TRMT11, TSPYL4, RNGTT, CHFR, GCNT3, SSUH2, HACD2, CHKA, PRPF8, FAM53C, UBL5, CDC50A, LAMTOR3, TMX1, SULT1A2, YTHDC1, NUP54, CEP170, STXBP2, PGRMC1,
SLC39A7, SMIM10L1, RTCB, CPB2, GRSF1, SNIP1, NPM1, PIK3R1, ABHD4, STT3A, PSMA3, NME4, PPP1R8, DYNLL1, CNPY2, FER, PNRC2, GPX3, TPX2, LTF, SMAP1, PAPPA, PTBP3, MICA, SLC25A10,
CLCN3, CMPK1, LYRM4, CCDC59, KARS1, CTSA, GPATCH8, SORT1, RPS27L, REXO4, AHCYL1, MXRA8, ZDHHC7, PARP1, LOC124907782, SMYD5, CENPA, CETN3, ELF2, USP22, UROS, MLEC, PCDH9, SEC61B, SNRPD2,
ASGR2, TSPAN6, STMN1, DMAC2L, GABPA, SNX1, TRAPPC12, TRIOBP, CLIP1, RAB4A, PYCR1, USP33, PEF1, HEXIM1, IL6ST, ALG5, HNRNPDL, PFKP, ABI1, PTP4A2, GOLPH3, PANK2, INTS12, SCML2, CMTR1,
AP1AR, PAXIP1, TBPL1, ATP6V1G1, HNRNPF, NUBPL, SPTBN1, ATP6V0C, BAG2, KRT19, HOMER1, UGT2B28, DDX19A, USP24, BIN3, COLGALT1, TOMM34, HLA-DRB4, TIA1, SRSF10, SKAP2, TRAPPC2L, ARFGEF2, UBE2E3, PHF2,
AEN, TASP1, EMC9, APMAP, PAQR3, RPS9, GYG1, CLUH, TBC1D16, ATOX1, API5, CDC27, IFT52, PUS7, HAPSTR1, S100P, NOC2L, TMUB2, SERPINF1, DPY19L1, RPS7, GALNT1, MSL1, DTYMK, ZMYM2,
SELE, SRP72, ITCH, RPL26L1, VPS4A, BNIP2, ALG6, SYNRG, TTK, MAGEA1, SERPINB6, LILRA6, DNAJC8, OSBPL9, HMGCS1, GLOD4, IGF2BP2, ASNS, BAZ1A, TXNDC5, RPS21, F5, SLC25A2, SMARCA4, GNG5,
FUCA1, EIF4B, ASGR1, PRKDC, F13A1, SAMM50, ARL6IP5, COX7A2, RPL19, ABAT, FAM216A, CEP43, NUP98, PPM1D, EPCAM, UBE2E1, TBP, SLC39A6, CBFB, ZNF761, UBL3, TSG101, GLB1, PDCD2, UBE4A,
CPNE1, SOCS6, PSPC1, GRAMD1B, ECHDC1, APPL1, NELFB, QDPR, RPL8, CANX, UBE2NL, GPS1, VGLL4, DDX5, PPP2R2A, RPAP3, UFL1, TDG, TSPYL1, RPL12, XPO1, EBNA1BP2, RRN3, UTP20, URM1,
MRPL42, HMGN1, CHST11, PIP4K2A, BNIP3, CKAP2, TOP1, TZMP1, RPL37A, ABHD10, HDDC2, HIGD1A, MEAF6, PDIA6, SPAST, RNF38, FOXK2, DUS1L, RNF114, SLC4A1AP, NKAPD1, BTBD3, TBCB, PRSS23, RSAD1
